GSE218060 1 V 3 DECITABINE HUMAN
Homo sapiens, Enrichr library RummaGEO DrugPerturbations 2025

Study: GSE218060
Set type: genes differentially expressed after treatment with a drug or compound
Resource: https://rummageo.com/

Up-regulated or higher (807):
ABCE1, ABCG2, ABI2, ACAA2, ACADM, ACO1, ADAMTS1, ADAMTS6, ADGRG1, ADGRG6, ADH5, ADI1, ADNP, ADTRP, AFF2, AHCTF1, AHI1, AHNAK, AJAP1, AK3, AK4, AKAP7, AKR1C2, AKT2, AMFR,
ANAPC5, ANKRD22, ANKRD34B, ANP32B, ANTXR2, ANXA2, AP1S2, AP4E1, APLF, APLN, ARF3, ARID5B, ARL6IP5, ARPC1B, ARPC2, ARPC3, ARRB1, ASAH1, ASCL2, ASPHD1, ATF5, ATG13, ATG14, ATP1B1, ATP2A2,
ATP2B1, ATP6V1C2, AUTS2, B3GALT6, B3GNT2, BACE1, BAHCC1, BCAT1, BCL2, BCR, BHLHE40, BIN1, BMP2K, BMP6, BMS1, BNIP3L, BOLA2-SMG1P6, BOLA2B, BPNT2, BRSK1, BTN2A2, BTN3A3, BZW1, C11orf21, C15orf61,
C1GALT1, C1orf21, C2CD4B, C3orf70, C6orf120, CA5B, CABCOCO1, CACNA2D4, CALR, CALU, CAMKK2, CANX, CAPRIN1, CBARP, CCDC178, CCDC73, CCDC90B, CCNI2, CCNY, CCT2, CD44, CD47, CD55, CD63, CD81,
CD82, CD84, CD93, CD96, CDC42, CDC6, CDK2AP1, CDK2AP2, CDK6, CDKN2A, CDR2, CDT1, CDYL, CEBPE, CELF2, CENPH, CENPU, CENPW, CFAP47, CHAF1B, CHID1, CHRNA5, CHRNA9, CHST11, CHST12,
CHST13, CHST15, CHSY1, CKAP4, CLCA1, CLDN5, CLIP3, CLTC, CMSS1, CMTM6, CMTM7, CNBP, CNOT6, CNOT7, COCH, COL11A1, COL5A2, COMMD3-BMI1, COMMD7, COX16, COX7A2L, CPPED1, CPT1A, CREB3L2, CRIM1,
CRISPLD1, CRTAP, CRYM, CSDE1, CSNK1E, CSTA, CSTB, CTHRC1, CTNNA1, CTNNBIP1, CTSC, CTSH, CXADR, CXCR3, CXXC5, CYTH2, DALRD3, DAPP1, DBN1, DCTD, DDO, DDOST, DDX56, DENND10, DENND11,
DENND2D, DGAT1, DGKG, DHFR, DKC1, DLGAP3, DNAH14, DNAJC3, DORIP1, DPH5, DPY19L1, DTL, DUSP5, DUSP6, DYRK2, E2F3, EBNA1BP2, ECRG4, EEF1G, EEF2, EFEMP1, EIF1AX, EIF3E, EIF3F, EIF3L,
EIF4A1, EIF4G1, EIF5AL1, ELAVL1, ELMO1, EMB, EME1, EMP1, ENAH, ENHO, ENOSF1, EOGT, EPAS1, EPB41L2, EPRS1, ERG, ERGIC1, ERO1A, ESYT1, ESYT2, ETS2, ETV5, ETV6, EVPL, EXOC1,
F2R, F2RL2, FAM171A1, FAM241A, FAM32A, FAM53B, FAR1, FBXO30, FBXO45, FEM1B, FGF9, FGR, FHIP2A, FKBP1B, FKBP3, FOXD4L1, FOXD4L3, FPGS, FRG1, FRMD8, FRY, FSTL1, FTH1, FTL, FUT8,
FXYD2, FZD6, G3BP2, GAB2, GABPB1, GALNT2, GALNT6, GATA2, GATC, GCC1, GCDH, GCNT1, GCSAML, GCSH, GGCX, GGH, GGPS1, GIMAP1, GIMAP4, GIMAP8, GJB7, GLOD4, GLT1D1, GM2A, GMPS,
GNA15, GNAI3, GNAQ, GNB1, GNG13, GNPDA1, GPAM, GPD1L, GPD2, GPR107, GPR158, GPR171, GPX7, GRK6, GSTP1, GTF2A1, GTF3C5, GTSE1, GUCY1A1, GUCY1B1, GYG1, H1-1, HACD1, HADHA, HAUS6,
HBEGF, HDAC2, HDGFL3, HDX, HEATR3, HEBP2, HHIP, HINT1, HLA-A, HLA-B, HMBS, HMGB1, HNRNPA0, HNRNPA1, HNRNPDL, HOXD13, HP1BP3, HPDL, HPS4, HS6ST2, HSD17B11, HSD17B4, HSP90B1, HSPA5, HSPA9,
HYOU1, ICA1, IER5, IFT57, IFTAP, IGFBP5, IGLL1, IKZF1, IL12A, IMMP2L, IMPA1, IMPDH2, IPO5, IQGAP2, IRF2BP2, IRS2, IRX3, ITGA1, ITGB1, ITM2A, ITPK1, JPT2, JTB, KARS1, KCNK17,
KCTD3, KHK, KIAA1549, KLF12, KLF2, KLHL41, KLHL9, KRT1, LACTB, LAMP1, LAPTM4B, LARS1, LATS2, LDHA, LEMD2, LGALS1, LIMD2, LIMS1, LOC102724023, LONRF1, LRBA, LRRC75A, LSM4, LTBP1, LYL1,
MAD2L1, MAGEA9B, MAGEB1, MAP3K1, MAP4K2, MAP4K4, MAPK6, MAST4, MATR3, MBOAT1, MCAM, MCM4, MCM7, MCMBP, MCUR1, MED12L, METTL1, METTL24, METTL9, MFHAS1, MGMT, MGST2, MIB1, MIMS2, MINDY1,
MIS18A, MMP1, MND1, MNDA, MPZL1, MRPL13, MSH6, MSI2, MSN, MTCH2, MTHFD2, MTIF2, MTUS1, MXD3, MYO18B, MYO19, MYO1D, MYT1L, MZB1, NAA35, NACC1, NADK2, NAP1L1, NAV1, NAXE,
NBAS, NCEH1, NCOR2, NDFIP1, NDST3, NDUFC2, NEFL, NEGR1, NETO2, NEXN, NFE2, NKIRAS2, NKX3-1, NME1, NME7, NOL11, NOL7, NOSIP, NPTXR, NSMCE1, NSMCE4A, NT5DC1, NT5DC2, NTPCR, NUCB2,
NUCKS1, NUDT4, NUTF2, OCIAD2, OGFOD3, ORAI1, ORAI2, ORAI3, OSBPL8, OSTC, P2RY1, P2RY13, PA2G4, PABPC4, PAGE5, PARD3B, PARL, PAX8, PCDH10, PDAP1, PDCL, PDE3B, PDIA3, PDIA4, PDIA6,
PDPR, PDS5A, PECAM1, PEG10, PEX16, PEX5L, PFDN1, PFN2, PHGDH, PHLDA1, PHTF1, PIGX, PINLYP, PIP4K2A, PITPNC1, PKDREJ, PKN2, PLAAT3, PLCH1, PLEKHA1, PLIN2, PLPP5, PLTP, PMEPA1, PNO1,
POF1B, POGK, POLR1F, POLR2E, POLR2J, PPM1A, PRAME, PRDM1, PRDX1, PREX1, PRG2, PRICKLE1, PRIM1, PRKAR2A, PRKG2, PRKRA, PRMT1, PRMT2, PRMT2IP, PRNP, PRPSAP1, PRR29, PRTFDC1, PSMC4, PSMC5,
PSMD1, PSME3IP1, PSME4, PSMG1, PTCD1, PTCH1, PTDSS1, PTGDR2, PTGER2, PTGER3, PTP4A1, PTPMT1, PTPN18, PTPRA, PTPRD, PTRHD1, PWP1, RAB27A, RAB27B, RAB30, RAB37, RAD51, RAI1, RAP1B, RAP1GAP2,
RAP2B, RASGRF2, RASGRP1, RASSF8, RBM11, RBM12, RBM15B, RBM3, RBM8A, RBMS1, RBMX, RCBTB2, RCN1, RCSD1, RFC2, RFLNB, RHEX, RHOBTB3, RHOU, RILPL2, RIPOR2, RMND5B, RNASE1, RNASE3, RNASEH1,
RNASEH2A, RNF10, RNF103-CHMP3, RNF126, RNF130, RNF146, RNF168, RNF187, RNF2, RNF24, RNLS, ROGDI, RPAIN, RPGR, RPL10A, RPL12, RPL13A, RPL14, RPL15, RPL19, RPL22L1, RPL3, RPL32, RPL36, RPL36AL,
RPL38, RPL4, RPL41, RPL5, RPL6, RPL7, RPL9, RPLP1, RPN2, RPS10-NUDT3, RPS14, RPS15, RPS19, RPS2, RPS24, RPS3, RPS4X, RPS6, RPS6KB1, RPS8, RPSA2, RPUSD4, RRAS2, RSPH10B2, RTL4,
RTN4, RUBCNL, RUNX1, S100A4, S100A6, S1PR4, SCAMP1, SCCPDH, SCN2A, SCN7A, SDAD1, SEL1L, SELENOH, SELENOW, SELL, SEMA3A, SEMA4A, SEPTIN11, SERPINB1, SERPINE2, SET, SFMBT2, SFXN2, SGK3, SH3BP5,
SHLD2, SHROOM1, SIX6, SKOR1, SLA2, SLC10A5, SLC17A9, SLC1A3, SLC25A15, SLC25A3, SLC25A40, SLC2A4RG, SLC30A9, SLC35E1, SLC39A8, SLC43A2, SMAD5, SMAGP, SMARCA1, SMARCC1, SMARCE1, SMIM44, SNCA, SNX21, SNX22,
SNX24, SP140, SPATA24, SPG7, SPNS1, SPRED1, SPTLC2, SRI, SRSF6, SSR1, SSR3, SSR4, SSRP1, SSU72, ST8SIA6, STAB1, STAM, STAT5A, STOX2, STRIP1, STT3A, STT3B, SUB1, SUCLG2, SUCNR1,
SUMO2, SVIP, TAF9, TAFA5, TASP1, TBC1D16, TBC1D4, TBC1D9B, TCEAL4, TENT5C, TESMIN, TGFBR1, TGIF2, THAP5, TIMM13, TIMMDC1, TIMP3, TIRAP, TKT, TM9SF2, TMED2, TMEM120B, TMEM134, TMEM192, TMEM223,
TMEM26, TMEM53, TMEM98, TMSB15B, TNFAIP6, TNFRSF8, TOMM20, TOP1MT, TP53BP2, TPCN2, TPM3, TPM4, TPO, TRIM36, TRMT10C, TSPAN5, TTC19, TTC9, TUBB, TUBB2A, TUSC3, TXNDC17, TXNRD1, TXNRD3, UAP1,
UBASH3B, UBE2I, UBL4A, UBXN2A, UGDH, UMODL1, UQCC3, URI1, USO1, USP13, USP14, VASH2, VAV3, VCL, VCP, VIM, VPREB1, VPS13C, VPS26A, VPS35, VPS72, WDR1, WDR41, WDR55, WT1,
WTAP, XG, XXYLT1, XYLT1, YBX1, YEATS4, YWHAE, YWHAQ, YWHAZ, ZBED3, ZBTB16, ZBTB38, ZBTB8A, ZDHHC2, ZFAND1, ZFP30, ZMIZ1, ZMYND11, ZNF124, ZNF134, ZNF385D, ZNF395, ZNF423, ZNF521, ZNF569,
ZNF706, ZNF74, ZNF83, ZNG1B, ZNRF1, ZP4, ZWILCH

Down-regulated or lower (444):
RESF1 CLEC2D KREMEN1 PRDM16 CMTM8 ABRACL TMEM132C HOMER1 RFTN1 ZNF704 USP18 ERMP1 GLG1 CCNL1 SLC16A10 OSBPL5 SAPCD2 ZBTB20 DDIT4 TNFAIP3 CYP2U1 TRIM4 OGN ANKRD36C PNRC2
SELENOK FRMD4A PMAIP1 LMO7 TTK PIK3CG RHOQ DAAM2 TCHH ZYG11B GOLGA8B SREK1 TIAM1 JPH1 CFAP298-TCP10L RORB HEMGN LETM1 CD48 TBC1D5 ADORA2B GNB3 RDH11 ANXA2R ANO6
NPNT MYCBP2 TTC24 MAML2 SH3TC1 LZTFL1 MARCHF2 UTS2B IPCEF1 ARHGAP22 LRRN2 TPM1 UBR1 LEF1 GCC2 NXF1 RMND5A CD8A CAMK1D GPR37 FBXL12 BTG1 CCL15 TMEM132B CDKN2C
SYNGAP1 NEDD9 KLHL36 SMPD1 ERGIC2 IFIT2 TBC1D8B SEPSECS HOMER2 GKAP1 THEMIS GGA2 CATSPERT SAXO5 OTUD7B BCL6 UBE2E2 DOCK10 GCSAM ZC3H8 STIM2 TUT7 BLOC1S6 PLEKHH3 PNISR
TXLNB IKZF3 CAMK4 SH2D1A ARPP21 KMT2C MNS1 EPHX2 ABCC5 CD38 SH3GL3 ELOVL4 KCNJ13 RIGI SLC29A1 CCDC134 KIAA2012 FMR1 IRF1 ZBTB18 OR51L1 PLAGL1 SLAMF1 KCNH8 PNRC1
EPB41 FAM186A NR4A1 MYADM ADORA2A TSPYL2 DHTKD1 ZNF655 PDE10A MTA3 BICDL1 KANSL1 IL7R FGF13 ANKRD36B N4BP2L1 PCMTD1 C19orf12 NOTCH3 STXBP1 ZBTB25 UGT1A10 LUC7L2 ITK IDH3A
GLUL PLCL2 ZNF638 RRM2 ROBO1 LUC7L SERHL2 MAPRE2 SMIM26 STK39 CALM3 APBB1 CD8B LPXN SLC4A3 NCOA3 SERTAD4 SPAG9 IRS1 PSMA6 CHD3 TNFRSF10A ABLIM2 NAT14 WNK2
TLL2 ETS1 HOXA9 RIC8B TBC1D19 VOPP1 VEGFA DNMBP EXD1 FZD9 PPME1 PRPF38B TFAP2C SETBP1 CD52 GNAS RAB40C INTS6 SYT1 GFI1 IFIH1 TFDP2 GLS2 IRAK4 IL16
RAG1 TMEM71 MSL1 PLXDC1 HOXA10 VAMP1 PIGL MAN2A1 AGO3 SLC48A1 PPP1R15B MTRFR FANK1 FBXW10 RBM39 LYST ADD3 VDAC2 KDM6B AQP3 PTPN22 MANBA ITM2C MX1 SYP
FLNB PTPRC SLC22A5 SYNM SCRN1 CD1B TENM1 PWWP2A WNT5A CKS2 EPC1 SNRNP48 RASEF ANKRD26 RAG2 ZFR2 WAC DDX17 NLGN4Y FAM149A PITPNM2 LENG8 KRABD2 EPG5 PPP1R13B
CHRNA3 STK11IP CYB5A ATP23 SATB1 AKAP10 RNF144B IRAG2 CXCR4 ZNF618 EEPD1 IER5L SLC35A3 GPR143 TRIM41 LMBRD1 CD1D DNAI7 TIMM21 NPY PABIR3 DGKE SRARP RBM23 ABAT
OPALIN PRR15 WAPL JUN C3orf52 WHAMM UBE2B ZNF107 RORC FYB1 IKZF2 LUC7L3 METTL17 SOBP SPOCK2 R3HDM2 GOPC EZR PLCL1 TBL1X LDLRAD4 PIF1 MXD4 TRIM22 CNOT6L
PARD3 CCR9 HINFP HDDC2 OR10R2 BTG2 ANGPT2 PLEKHG1 ZCCHC2 CYSLTR2 BDH1 BIRC2 RXFP1 MDM4 ADAMTS17 TRAT1 CAPSL RBMX2 RASSF2 LHFPL2 ACSL3 HDAC7 RGS4 LITAF SLC15A4
EVI2A BMF PELI1 LDLR SPRING1 SMIM29 PKMYT1 SLC6A15 NLGN4X ANKRD44 DHCR7 DGCR8 PCDHGA5 SRSF10 ID2 N4BP2L2 LPP GXYLT1 PRKACB KRI1 AK8 SMG1 KIAA1217 POU3F2 TARP
A2M GOLGA4 PTCRA HIPK1 ARRDC3 TCF12 F13A1 FRZB TTC14 TOX4 INSIG1 CHST2 CASZ1 CNRIP1 RIPK4 GLCCI1 PIM2 ZNF652 LCK PAFAH2 ARGLU1 AKAP13 BMAL1 MOCS1 ZNF280D
ITGA6 PCSK5 LRRC28 UBR2 SP100 AFTPH BAIAP2 C17orf67 APBB1IP SLC8A1 DUSP16 PLAAT4 ARHGEF7 THUMPD2 ITGAL EGLN3 TSHZ1 HIVEP2 TREH PRDM11 ABCD3 KIAA0319L DSCAM MYCL TRIM52
DIP2C SLC35E3 PROCA1 PBK FAM107B SRSF11 MCPH1 PGM2L1 ZNF318 LTB RCAN1 CD200R1 ARID3A KLC3 KCNA3 TIGIT CD1E FYCO1 ATP7A MRLN WBP1L HRK GJB6 PTPRM ERICH1
CD2 SNTB2 FBLN5 TAPBP ITPR2 SEC14L3 MPHOSPH9 CHMP7 DDX11 MYBL1 RASSF6 PLPP3 GADD45A CTSS PLB1 ANGPT4 CD9 LPGAT1 SACM1L
